# CPC017 ASC 24H-dipyridamole-10.0

Organism: Homo sapiens
Source: Enrichr library LINCS L1000 Chem Pert
Set type: genes differentially expressed after treatment with a drug or compound
Resource: https://clue.io/

Up-regulated or higher (36):
HUS1 GTF2H2B GPLD1 NR0B2 INO80B CLEC1B OGT TBC1D1 CTNNAL1 IQSEC3 DTNA MYO1F NPBWR2 ACTL7A IL16 IMPG1 MVB12B APEH SPICE1 OSBPL7 DYNC1LI2 PPP1R14B WASF3 TAPBPL ALDH9A1
SIGLEC8 TCP11L1 ITSN2 ABCA1 HAVCR1 ATP2A3 ALDOA SLC29A1 MEAK7 PLCE1 EPS8

Down-regulated or lower (28):
- ACYP2 (acylphosphatase 2)
- ADGRE5 (adhesion G protein-coupled receptor E5)
- ADSS2 (adenylosuccinate synthase 2)
- ARAP2 (ArfGAP with RhoGAP domain, ankyrin repeat and PH domain 2)
- ARHGAP33 (Rho GTPase activating protein 33)
- AVEN (apoptosis and caspase activation inhibitor)
- CCDC15 (coiled-coil domain containing 15)
- CCDC33 (coiled-coil domain containing 33)
- CCDC40 (coiled-coil domain 40 molecular ruler complex subunit)
- CD33 (CD33 molecule)
- CD7 (CD7 molecule)
- CHRNG (cholinergic receptor nicotinic gamma subunit)
- CPNE6 (copine 6)
- CXCR3 (C-X-C motif chemokine receptor 3)
- DCPS (decapping enzyme, scavenger)
- DDX19A (DEAD-box helicase 19A)
- DRAM1 (DNA damage regulated autophagy modulator 1)
- ETS2 (ETS proto-oncogene 2, transcription factor)
- FAM163A (family with sequence similarity 163 member A)
- GFAP (glial fibrillary acidic protein)
- HBB (hemoglobin subunit beta)
- HTR3A (5-hydroxytryptamine receptor 3A)
- INPP4B (inositol polyphosphate-4-phosphatase type II B)
- KLF3-AS1 (KLF3 antisense RNA 1)
- MTCL1 (microtubule crosslinking factor 1)
- RACK1 (receptor for activated C kinase 1)
- RASGRF1 (Ras protein specific guanine nucleotide releasing factor 1)
- RECK (reversion inducing cysteine rich protein with kazal motifs)
